Gene set: Tyrphostin-1
Species: Homo sapiens
Database: Enrichr library LINCS L1000 Chem Pert Consensus Sigs
Set type: genes differentially expressed after treatment with a drug or compound
Resource: https://maayanlab.cloud/sigcom-lincs/#/Download

Up-regulated or higher (247):
COL4A6, NRIP3, SSPN, YWHAE, MED17, RGL1, TGIF2, SERPINB5, EIF1AY, PLIN2, DIO2, TUBB2A, SPATS2L, WNT5A, GART, HSPA1A, CANT1, BATF3, PLK1, SCYL3, EFNA5, TYRP1, FABP5, BICD1, KRT13,
KLK6, SRPX2, INTS13, KRAS, GINS1, EPN2, NETO2, AKAP12, APH1A, ARHGDIB, TOX3, SPRR3, GINS2, RASGRP3, CX3CR1, CLCA4, SYNM, ZWILCH, BBOX1, TMEM100, ETS1, MATN2, RAG1, JMJD6, TPM4,
NRCAM, FTO, CD53, PTPRZ1, FERMT1, CHEK1, EFNA1, SLC12A2, IRX5, SCGB1D2, SCUBE2, PON2, GATAD2A, CX3CL1, GAB2, SPON1, CACYBP, LMNB1, TGFBR3, BAG3, HPGD, PDZD2, MRPS28, ZNF91, ITM2C,
HACD3, FANCI, SPINK5, EGLN3, IVL, SMAGP, KPNA2, RAB38, MMD, CRABP2, PFKFB3, TSPAN12, ALPK3, KLK10, PRKAR2B, SYK, BCL11A, RPS4Y1, LPL, CDC42, CTSZ, DHFR, SERHL2, ADM, ADGRL2,
OXTR, A2M, SAMSN1, PCLAF, ZNF706, CA2, GALNT6, KCNJ15, JCHAIN, KCNJ2, ABCC3, CHORDC1, PTPRE, RAP2A, LSM5, MEOX2, BAX, HEATR1, CFD, DNM1L, PNO1, KRT19, LMAN2L, GTF2E1, TPBG,
MYLK, CAST, NRN1, CCDC86, PSMD11, TFDP1, CA12, GNA15, FABP7, LY6D, NFAT5, APBB2, NID1, ZW10, MAPK13, SYNCRIP, L1TD1, PUF60, PCNA, DLST, CLEC11A, CD52, PRPF4, VPS72, KHDRBS3,
CHODL, SATB2, HSPA8, CASP2, HLA-DQA1, CCNE2, RSL1D1, VWF, GLMN, TRIOBP, FCGBP, AGPAT5, SPIN1, CALR, EIF5A, ENDOD1, HLA-DRA, CALM3, GDI2, DIPK1A, ACKR3, KIF5C, PBX3, PBK, PRKD3,
GOLT1B, ENC1, TRIM14, CXCL14, PDGFD, VAMP5, HRH1, CKS2, TMPRSS4, DNTT, HILPDA, NCAPH, PEG3, PTX3, CHL1, SPRR1A, CDCA3, CAMK2N1, CYB5R2, MRPL15, FAR2, ISOC1, CCT2, AUTS2, HSDL2,
SCNN1B, ANO1, HEY1, CCND2, DSC2, ATP1A2, CD9, PTHLH, PPARG, TREM2, ISG20, CGA, HOXD1, SLC39A6, AQP3, AP1S1, RAD54B, THAP11, GLDC, FGFBP1, KDM5D, PADI2, HOPX, TLE4, BTG2,
SSBP2, SFPQ, NRP1, PXMP2, BRCA1, PPFIBP1, NMB, TXNDC9, LAPTM5, KRT14, DNAJA1, GMFG, BHLHE41, SELENOP, BARD1, TBC1D4, NAT1, POU2AF1, MRTO4, CRYAB, CEACAM5, RRM2

Down-regulated or lower (238):
ACSL4 ADAMTS5 ADARB1 ADH1B ADH5 ADIRF AKAP7 AKAP8L ALAS2 ALDH2 ALDOB ANXA3 APOD ARG2 ASL ASNS ASPN ATF3 ATF4 ATP5MF ATP6V0E2 BASP1 BEX3 BTBD3 CALCRL
CBS CCN1 CCN2 CCPG1 CD44 CD55 CD82 CDC42EP3 CEBPB CFB CHAC1 CHKA CHST2 CITED2 CLGN CLIC3 CNPY3 COL11A1 COL5A1 COL6A2 COL6A3 COMP CRISP3 CRISPLD2 CSGALNACT1
CSRP1 CST1 CST2 CST4 CTH CTSA CWH43 CXCL9 CYBRD1 CYP1B1 CYP3A4 CYP3A7 CYP4F3 CYP51A1 DCN DDIT3 DDIT4 DHCR24 DHCR7 DKK1 DKK2 DLX5 DNAJC6 DNASE2 DSP
DST EIF4EBP1 ELL2 EML3 ENPP1 ETS2 F5 FAM50A FBLN1 FBXO21 FDPS FIS1 FOSB GAA GABARAPL1 GADD45A GATA6 GCH1 GCHFR GCLC GDF15 GEM GFPT1 GFPT2 GNA11
GNAI1 GNAS GNMT GOT1 GRIA2 GSN GSTA1 GTPBP2 GULP1 HMGCS1 HSPB8 IFI27 IFITM1 IGFBP1 IL11 IL6 INHBA INSIG1 ITM2A JARID2 KLF4 KYNU LAMA5 LEPR LGALS2
LGR5 LRBA LUM MAMLD1 MAP1LC3B MAPKAPK5 MEIS1 METRN MFAP5 MGP MICAL2 MOSPD1 MSMO1 MT1F MT1G MUC1 MYOF NFATC3 NFIL3 NPC1 NR4A2 NRBF2 NUPR1 OLFM4 P4HTM
PAQR3 PCK1 PCK2 PCYT2 PDE4DIP PDK4 PDLIM5 PDZD8 PER3 PGAM1 PHACTR2 PHGDH PIEZO1 PILRB PLD3 PLXNB1 POSTN PPM1H PPOX PPP1R15A PRELP PSAT1 PTGDS RAB31 RBCK1
RNF10 RNF41 RTN1 S100A8 SAT1 SCD SCPEP1 SEMA3C SERPINA1 SETD5 SGK1 SH3BP4 SHMT2 SLC22A4 SLC25A4 SLC2A2 SLC37A4 SLC38A1 SLC39A14 SLC3A2 SLC7A1 SLC7A11 SLC7A5 SORBS2 SOX9
SPAG6 SPP1 SQLE SREBF2 STC1 TAPBP TAX1BP3 TBCD TESC TFRC TGFBR2 TGM2 TIMM9 TIMP1 TLR4 TM4SF4 TM9SF3 TNFAIP2 TNFSF10 TPD52L1 TPPP3 TPSAB1 TPSB2 TRIB2 TRIB3
TRIM8 TSPAN4 TSPAN7 TSPAN8 TYMP UCKL1 VEGFA VEGFC VGLL4 VNN1 ZBTB18 ZFPM2 ZNF281
